Organism: Homo sapiens
Source: Enrichr library LINCS L1000 Chem Pert
Set type: genes differentially expressed after treatment with a drug or compound
Resource: https://clue.io/

Up-regulated or higher (67):
APBB2 CACNG5 ELP4 GUF1 ADH5 FRS2 DLGAP4 NAXD PROS1 KAZN CLTA NVL BHLHE40 ESR1 DYRK1B CIZ1 CDK2AP1 DNAJC6 INTS9 IGF1R ARHGAP11A AMACR CCR9 CLASP2 DLGAP1
APOC1 CRISP1 CHRDL1 ETV5 GHR KANSL1L NOTCH1 RAE1 CDC20 CFAP45 DSG2 GGCX PTGDR ARHGAP28 BLCAP MISP ITGAE CACYBP JPT2 SPP1 GUCY1B2 STK10 CLPX TRAP1 ITGB5
AASS DTL ATN1 LSM14A TRIM2 USP14 BATF ABL1 CDC14A BTF3P11 EP400 MSH6 ATP2B1 CDC40 MARS1 CA12 CBFA2T2

Down-regulated or lower (20):
AMD1 ASB1 BTN3A1 CDH18 CDKL5 DAXX DMWD DUSP4 FRAT1 FRAT2 H2AC8 MYL9 OXCT1 PRUNE1 PSME2 RFC2 RPN1 STAT5B TFDP1 TIMM17B

Gene list: CPC015 MCF7 24H-sertraline hydrochloride-10.0
